# BRD-K09388706

Organism: Homo sapiens
Source: Harmonizome dataset LINCS L1000 CMAP Chemical Perturbation Consensus Signatures
Set type: small molecule perturbation
Association: gene-small molecule associations by differential expression of gene following small molecule perturbation
Measurement: gene expression by L1000 assay

Increased expression (56):
STAT5B, CR1, PLCB3, ELOVL5, MASP1, CCDC57, MRPL58, NECAB2, PSORS1C2, KRI1, TCL1A, BIRC7, CRYBB2, SPOP, MMP7, TARBP1, LYN, PTRH2, SGK2, ADAMTS8, DCAF7, GNAI1, RPS5, S100A5, CD300C,
TLX1, PKD2, KLHL36, SMS, PKD2L1, CLTC, GGTLC2, GPRC5C, DNM1L, HYAL4, COIL, PCDH1, CHRNG, TSNAX, TXNDC9, WFDC8, WDR12, CHMP2A, RPL19, CDK5RAP1, ARMC7, HEYL, CES1P1, SAMD14, KCNA10,
MTERF3, KRT3, IKZF1, CNN1, HBZ, DHX40

Decreased expression (78):
- FBXO11 (F-box protein 11)
- ELP1 (elongator acetyltransferase complex subunit 1)
- CNTN5 (contactin 5)
- SH3BP5 (SH3 domain binding protein 5)
- NDST3 (N-deacetylase and N-sulfotransferase 3)
- ZNF711 (ZFX family zinc finger ZNF711)
- SLC9A8 (solute carrier family 9 member A8)
- GPX5 (glutathione peroxidase 5)
- PFKL (phosphofructokinase, liver type)
- PTTG2 (pituitary tumor-transforming 2)
- BRWD1 (bromodomain and WD repeat domain containing 1)
- IFNA1 (interferon alpha 1)
- WDR33 (WD repeat domain 33)
- POU4F2 (POU class 4 homeobox 2)
- SRSF5 (serine and arginine rich splicing factor 5)
- PCDHA2 (protocadherin alpha 2)
- TOPBP1 (DNA topoisomerase II binding protein 1)
- U2AF1 (U2 small nuclear RNA auxiliary factor 1)
- ZFP37 (ZFP37 zinc finger protein)
- ZNF550 (zinc finger protein 550)
- RNF32 (ring finger protein 32)
- ZNF236 (zinc finger protein 236)
- LINC01260 (long intergenic non-protein coding RNA 1260)
- IFNA5 (interferon alpha 5)
- SOX5 (SRY-box transcription factor 5)
- MYOM2 (myomesin 2)
- DLG2 (discs large MAGUK scaffold protein 2)
- UNC93A (unc-93 homolog A)
- FOXN3-AS2 (FOXN3 antisense RNA 2)
- RARS2 (arginyl-tRNA synthetase 2, mitochondrial)
- PLXNA3 (plexin A3)
- SCAPER (S-phase cyclin A associated protein in the ER)
- EXO5 (exonuclease 5)
- ZNF141 (zinc finger protein 141)
- PEX5L (peroxisomal biogenesis factor 5 like)
- TCAF1 (TRPM8 channel associated factor 1)
- CPLANE1 (ciliogenesis and planar polarity effector complex subunit 1)
- SPACA9 (sperm acrosome associated 9)
- ZNF180 (zinc finger protein 180)
- SAP18 (Sin3A associated protein 18)
- PCDHGA10 (protocadherin gamma subfamily A, 10)
- TAAR2 (trace amine associated receptor 2)
- MORC1 (MORC family CW-type zinc finger 1)
- AMOT (angiomotin)
- MAS1 (MAS1 proto-oncogene, G protein-coupled receptor)
- ASH1L (ASH1 like histone lysine methyltransferase)
- RGS3 (regulator of G protein signaling 3)
- STX17 (syntaxin 17)
- ZNF185 (zinc finger protein 185 with LIM domain)
- MYOT (myotilin)
- TRMT9B (tRNA methyltransferase 9B (putative))
- SUV39H2 (SUV39H2 histone lysine methyltransferase)
- TSBP1 (testis expressed basic protein 1)
- NMT1 (N-myristoyltransferase 1)
- GPHN (gephyrin)
- BBOF1 (basal body orientation factor 1)
- FBXO4 (F-box protein 4)
- CHRNB3 (cholinergic receptor nicotinic beta 3 subunit)
- ZNF254 (zinc finger protein 254)
- AMPD1 (adenosine monophosphate deaminase 1)
- ZNF407 (zinc finger protein 407)
- DYRK1A (dual specificity tyrosine phosphorylation regulated kinase 1A)
- ANKRD34C (ankyrin repeat domain 34C)
- ZNF695 (zinc finger protein 695)
- MECP2 (methyl-CpG binding protein 2)
- OR7E14P (olfactory receptor family 7 subfamily E member 14 pseudogene)
- OPA1 (OPA1 mitochondrial dynamin like GTPase)
- TMOD2 (tropomodulin 2)
- PRKG1 (protein kinase cGMP-dependent 1)
- GRM1 (glutamate metabotropic receptor 1)
- SLC25A36 (solute carrier family 25 member 36)
- SLC5A12 (solute carrier family 5 member 12)
- RNH1 (ribonuclease/angiogenin inhibitor 1)
- PSME2 (proteasome activator subunit 2)
- STAG1 (STAG1 cohesin complex component)
- DCX (doublecortin)
- ZNF471 (zinc finger protein 471)
- NAA35 (N-alpha-acetyltransferase 35, NatC auxiliary subunit)
